# BE-27-XF09_0.01uM

Organism: Homo sapiens
Source: Harmonizome dataset NIBR DRUG-seq U2OS MoA Box Gene Expression Profiles
Set type: drug perturbation
Association: gene-drug perturbation associations by differential expression of gene following drug perturbation
Measurement: gene expression by RNA-seq

Dose=0.01uM, (4S,8aR,12S,12aR)-12-hydroxy-4-methyl-4,5,6,7,8,8a,12,12a-octahydro-1H-3-benzoxecine-2,9-dione, bacterial DNA Primase Inhibitors;tat Inhibitors targeting PRIM1 (Novartis, 637324)

Increased expression (8):
- CDC20 (cell division cycle 20)
- UPP1 (uridine phosphorylase 1)
- NME1 (NME/NM23 nucleoside diphosphate kinase 1)
- PPDPF (pancreatic progenitor cell differentiation and proliferation factor)
- ANLN (anillin, actin binding protein)
- RPL37A (ribosomal protein L37a)
- NDUFA11 (NADH:ubiquinone oxidoreductase subunit A11)
- GAPDH (glyceraldehyde-3-phosphate dehydrogenase)

Decreased expression (37):
- HAUS4 (HAUS augmin like complex subunit 4)
- GPAT4 (glycerol-3-phosphate acyltransferase 4)
- HYOU1 (hypoxia up-regulated 1)
- ATP6V1D (ATPase H+ transporting V1 subunit D)
- SRP54 (signal recognition particle 54)
- TP53RK (TP53 regulating kinase)
- ENC1 (ectodermal-neural cortex 1)
- SFPQ (splicing factor proline and glutamine rich)
- DDX27 (DEAD-box helicase 27)
- FAF1 (Fas associated factor 1)
- GATC (glutamyl-tRNA amidotransferase subunit C)
- EIF4A2 (eukaryotic translation initiation factor 4A2)
- DCUN1D2 (defective in cullin neddylation 1 domain containing 2)
- SCARB1 (scavenger receptor class B member 1)
- BRD7 (bromodomain containing 7)
- TSPYL2 (TSPY like 2)
- CDK4 (cyclin dependent kinase 4)
- DEK (DEK proto-oncogene)
- PRAME (PRAME nuclear receptor transcriptional regulator)
- CDKN2D (cyclin dependent kinase inhibitor 2D)
- UQCRC2 (ubiquinol-cytochrome c reductase core protein 2)
- SFXN1 (sideroflexin 1)
- PGLS (6-phosphogluconolactonase)
- LDLR (low density lipoprotein receptor)
- DCLRE1C (DNA cross-link repair 1C)
- LPIN1 (lipin 1)
- XRN2 (5'-3' exoribonuclease 2)
- ATF6 (activating transcription factor 6)
- LUC7L3 (LUC7 like 3 pre-mRNA splicing factor)
- SMNDC1 (survival motor neuron domain containing 1)
- IRF3 (interferon regulatory factor 3)
- PET117 (PET117 cytochrome c oxidase chaperone)
- DHRS2 (dehydrogenase/reductase 2)
- WDR4 (WDR4 tRNA N7-guanosine methyltransferase non-catalytic subunit)
- DNAJC25-GNG10 (DNAJC25-GNG10 readthrough)
- TRRAP (transformation/transcription domain associated protein)
- WAC (WW domain containing adaptor with coiled-coil)

Link: https://pubchem.ncbi.nlm.nih.gov/compound/637324
